# Down-regulated Genes In Htt-null mESCs GSE92905

Organism: Mus musculus
Source: Enrichr library HDSigDB Mouse 2021
Set type: gene signatures collected for Huntington's disease research
Resource: https://www.hdinhd.org/

Genes (52):
- Col4a1 (collagen, type IV, alpha 1)
- Zfp42 (zinc finger protein 42)
- Ivns1abp (influenza virus NS1A binding protein)
- Sfrp4 (secreted frizzled-related protein 4)
- Fabp5 (fatty acid binding protein 5, epidermal)
- Nek3 (NIMA (never in mitosis gene a)-related expressed kinase 3)
- Fbxo2 (F-box protein 2)
- Liph (lipase H)
- Inpp5d (inositol polyphosphate-5-phosphatase D)
- Wdfy1 (WD repeat and FYVE domain containing 1)
- H3c2 (H3 clustered histone 2)
- Maoa (monoamine oxidase A)
- Upp1 (uridine phosphorylase 1)
- H3c13 (H3 clustered histone 13)
- Pttg1 (pituitary tumor-transforming gene 1)
- Lix1 (limb and CNS expressed 1)
- Nabp1 (nucleic acid binding protein 1)
- Dars2 (aspartyl-tRNA synthetase 2 (mitochondrial))
- Trh (thyrotropin releasing hormone)
- H2ac12 (H2A clustered histone 12)
- Ttc27 (tetratricopeptide repeat domain 27)
- Slc1a3 (solute carrier family 1 (glial high affinity glutamate transporter), member 3)
- Ermard (ER membrane associated RNA degradation)
- Htt (huntingtin)
- Obsl1 (obscurin-like 1)
- Sfmbt2 (Scm-like with four mbt domains 2)
- Pdgfrb (platelet derived growth factor receptor, beta polypeptide)
- Shfl (shiftless antiviral inhibitor of ribosomal frameshifting)
- Slc47a1 (solute carrier family 47, member 1)
- H3c6 (H3 clustered histone 6)
- Fundc1 (FUN14 domain containing 1)
- Otx2 (orthodenticle homeobox 2)
- Epas1 (endothelial PAS domain protein 1)
- Suclg2 (succinate-Coenzyme A ligase, GDP-forming, beta subunit)
- Atp10d (ATPase, class V, type 10D)
- Adam23 (a disintegrin and metallopeptidase domain 23)
- Epha4 (Eph receptor A4)
- Poli (polymerase (DNA directed), iota)
- Gnb4 (guanine nucleotide binding protein (G protein), beta 4)
- Myof (myoferlin)
- Cotl1 (coactosin like F-actin binding protein 1)
- Snrpa1 (small nuclear ribonucleoprotein polypeptide A')
- Anxa2 (annexin A2)
- Tmem64 (transmembrane protein 64)
- Hck (Hck proto-oncogene, Src family tyrosine kinase)
- S100a10 (S100 calcium binding protein A10 (calpactin))
- Lrrk2 (leucine-rich repeat kinase 2)
- Anxa3 (annexin A3)
- Stmn2 (stathmin-like 2)
- Eras (ES cell-expressed Ras)
- Lars2 (leucyl-tRNA synthetase, mitochondrial)
- Hnf4a (hepatic nuclear factor 4, alpha)

Study: GSE92905
